# CPC019 A375 6H-BRD-A47832959-10.0

Organism: Homo sapiens
Source: Enrichr library LINCS L1000 Chem Pert
Set type: genes differentially expressed after treatment with a drug or compound
Resource: https://clue.io/

Up-regulated or higher (29):
OAT, KLC2, MEAK7, NRXN2, DECR2, KCNJ12, ATN1, CLCNKB, KCNK5, RABEPK, KBTBD11, LOX, DTL, HSPH1, EXOSC4, ARFGAP1, LSM14A, LEPR, BRD3OS, DNTTIP2, RELB, NR0B2, MARS1, ADCY2, NR0B1,
PARD3, FOXI1, WASHC3, EIF4B

Down-regulated or lower (20):
- GDPD5 (glycerophosphodiester phosphodiesterase domain containing 5)
- LINC01565 (long independently transcribed non-coding RNA 1565)
- CXCL13 (C-X-C motif chemokine ligand 13)
- ETF1 (eukaryotic translation termination factor 1)
- ALDH3B1 (aldehyde dehydrogenase 3 family member B1)
- TFDP1 (transcription factor Dp-1)
- COL5A1 (collagen type V alpha 1 chain)
- ASAP3 (ArfGAP with SH3 domain, ankyrin repeat and PH domain 3)
- IKBKE (inhibitor of nuclear factor kappa B kinase subunit epsilon)
- ERG28 (ergosterol biosynthesis 28 homolog)
- GARRE1 (granule associated Rac and RHOG effector 1)
- CDKN2D (cyclin dependent kinase inhibitor 2D)
- CACNB1 (calcium voltage-gated channel auxiliary subunit beta 1)
- THEMIS2 (thymocyte selection associated family member 2)
- ADK (adenosine kinase)
- HFE (homeostatic iron regulator)
- SLITRK2 (SLIT and NTRK like family member 2)
- TIAM1 (TIAM Rac1 associated GEF 1)
- CREBBP (CREB binding lysine acetyltransferase)
- AGK (acylglycerol kinase)
